Silenced gene: RAB9A
Species: Homo sapiens
Database: CM4AI KOLF21J CRISPRi Gene Perturbation Atlas, Harmonizome

Up-regulated genes (205):
ACCSL, AHSG, AKR7A3, ANKRD2, APP, AQP6, ARL8B, ATP1A2, ATP1A3, B4GAT1, BAHCC1, BBS5, BCAT2, BPIFB1, C16orf78, C17orf113, C1orf146, C8orf90, CALR3, CARD18, CARS2, CASP4, CATIP, CATSPERT, CCDC166,
CCDC88C, CCR6, CCR9, CD300LG, CFAP299, CFAP74, CFAP97D2, CFP, CHCT1, CHRNB2, CHRND, CIITA, CLXN, CPB1, CST6, CTAGE4, CUL4B, CWF19L1, CYP27B1, CYP7A1, DDX47, DNTT, DOK2, DPH1, DRD2,
DUOXA1, EEF2, EPX, ERAP2, EXOC1L, EXOC3L4, EXOC8, F2RL3, FAM219A, FBXO39, FCGR2B, FCMR, FGD2, FGF4, FGFBP3, FNDC11, FOXA2, FOXN4, GATA5, GGN, GGT5, GNLY, GNRH2, GPAT2, GPR149,
GPR55, GPR85, GRAP2, GRM6, GSK3A, GSTM5, HCFC1, HEPACAM, HIGD1C, HIGD2B, HK3, HKDC1, HRH1, HSPB7, HTR3C, IFIT1B, IL33, IL36G, IQCF1, ITGBL1, ITIH2, KCNE2, KDSR, KIAA1755, KLK12,
KLK4, KRT86, KRTDAP, LGALS14, LGALS4, LOC124900192, LOC124906892, LPA, MAG, MAGEB3, MAL, MAP1LC3C, MAT2B, MDFIC2, MIP, MMP12, MPL, MPP4, MRGPRE, MRLN, MTIF3, MUC22, MYOT, NAT16, NFKB1,
NLRP3, NMNAT2, NPAP1, NRSN1, NXNL1, OR1C1, OR4M2, OR52E5, OR5H2, OR6J1, OSBPL3, OSGIN1, OSR2, PDZRN4, PEAR1, PHLDA3, PIK3R6, PLA2G12B, PLAAT4, PLEKHG4B, POLH, PON1, PPP1R14C, PRDM2, PRR23A,
PTGER1, PVRIG, RASSF10, RBM39, RBP3, RINL, RNF227, RPEL1, RPL3, RRAD, S100P, SASH3, SCNN1B, SDR9C7, SEC14L3, SECTM1, SEPTIN14, SKAP1, SKOR2, SLC17A3, SLC22A7, SLC2A5, SMARCA1, SNX31, SNX7,
SP100, SP5, SPATA25, SPDYE4, SPEM1, SPSB2, ST6GALNAC2, STEAP4, TACR2, TBC1D26, TCF23, TFPI, THG1L, THPO, TMC2, TMEM184B, TMEM86B, TMEM95, TREH, TRIM10, TRIM55, TSLP, TSNAXIP1, TSPO2, USP26,
WDFY4, WFDC8, WT1, ZNF277, ZNF99
